Organism: Homo sapiens
Source: Harmonizome dataset NIBR DRUG-seq U2OS MoA Box Gene Expression Profiles
Set type: drug perturbation
Association: gene-drug perturbation associations by differential expression of gene following drug perturbation
Measurement: gene expression by RNA-seq

Increased expression (958):
TMSB10 RPLP1 EGR4 COTL1 RPL12 TUBA1B TMA7 GNAS SERF2 RPLP2 SH3BGRL3 NME1-NME2 NBEAL1 RPS21 S100A10 MT2A CD63 PPP1R14B YBX1 FKBP1A OST4 OCIAD2 PFN1 RPL35 TIMP1
CTSB RPL38 MTCH1 RPSA RPS20 TAGLN TXNL4A RPLP0 BRK1 MYL12B SELENOW ARPC1B TGM2 PSMD2 COX6A1 S100A6 POTEF RPL32 ANXA2 OAZ1 GSTP1 TAGLN2 RANBP1 UBA52 FTL
GPX4 MZT2B CHCHD2 RPL37 ATP5F1E RHOB S100A2 P4HB RPS2 EIF4G2 ELOB RPL27A C19orf33 COX6B1 MZT2A RPS11 HRNR TMEM147 CD81 S100A11 RPL9 NPC2 SLC25A39 RSL24D1 TYMS
MDK BOLA3 IRAK1 NENF ARPC2 UQCRQ PGK1 TMBIM6 PEBP1 GUK1 TMED9 FTH1 PRDX1 PDIA6 RPS24 RPL27 XAGE1A TSPO RPL31 KDELR2 NDUFB2 HCFC1R1 HLA-B SELENOH NME4
EMC10 ATP5PF PRDX5 GPX1 RPL19 ATP5F1B NDUFB9 CSDE1 UQCRH DGUOK LY6E RPS10 COX4I1 CIAO2B SFTPA2 PEA15 YBX3 RHOA CCNI CAVIN1 MDH2 DBI ITGB5 CD59 ANXA5
CD99 SLC25A21 PPIB GAPDH RPL22 AP2M1 ACTG1 CSNK2B RPL36 UBL5 CYB5R3 NDUFAF8 CD151 PHLDA2 MYL9 RPS13 DUSP2 RNASEH2A DRAP1 CALM1 B2M PRELID1 HSBP1 BLOC1S1 COXFA4
CST3 ARPC4-TTLL3 PYCR1 RPS6 TADA3 COX7C CSRP1 UQCR10 APRT CDK4 VIM LAMTOR1 PFDN5 TLE5 SPARC POLR2L TMED3 DDOST MPRIP HLA-C ATOX1 PABPC1 DNPEP SERPINE1 ARC
LMAN2 C12orf75 ATP5MG FAU LIMK2 SRMS TPI1 PSMB4 SMDT1 RPS27A NME1 RNF7 CDC42 FXYD5 NDUFS6 RPS29 ARPC1A COX7A2L NUTF2 TFDP1 TMEM219 RPL8 ECHS1 ATRAID HBA2
MAPK10 AKR1B1 SELENOM CAPNS1 HSP90AA1 PABPC4 EI24 ATP6V0B ERP29 COX7A2 CAPN2 APH1A DMKN RPS28 LSM4 HLA-A CALM3 RPS9 ERGIC3 ARF5 RPS12 VGF RPS3A CERS2 ANAPC16
RAD23A ATP5MF TAF10 FLII CLU CSTB RPN2 COX8A RPL36A-HNRNPH2 UQCR11 RPL3 TMED10 ELOC TRMT112 BUD23 FOS RNASE1 SDC4 COMT FN1 COX6C CTSC ENO1 CLPTM1L BCAP31
TK1 ATP5F1C PPDPF EEF1B2 TXNDC17 VTI1B NDUFB8 BCL7C GNAI2 TXN2 TOMM5 RPL7 GTF3A RPL41 NDUFC2 BIRC5 ATRX SLC2A4RG KCNMA1 PIGT RPS15 DYNLRB1 PRDX2 MMP9 SSR2
CDK2AP1 TPT1 FKBP1C PCBP2 TEX261 RPL4 EEF1D AHCY ACTN1 COX5A NEDD8 C5orf46 PSMA7 RNASEK SUMO2 POLR2J SSR4 MGAT4B COL4A2 HDGF RPS23 RPL23A ABHD14B KISS1 MAZ
QSOX1 TXNDC5 B4GALT2 RPS17 GPAA1 HBA1 MBOAT7 COX17 CNPY2 RPL28 PXMP2 TMED4 SPCS1 NDN RHOC CLTB VOPP1 UBE2E3 MRPL33 RBM3 C11orf96 SPCS3 BTN3A3 SRP14 VSTM1
TBCB PRMT1 ATP5MC1 YWHAQ TUBA1A BEST1 RPL26 IDS PPT1 CAPZB ZCRB1 GHITM CAP1 CAMTA1 ATP6V1G1 EIF3C NDUFS5 PPIA CIAO2A ANXA1 PPP1CA MCFD2 RCAN2 ITGAE PDIA3
RTN4 BOLA2B EIF3I PDCD5 MFAP5 LTAP1 ATP5MC3 CTTN TMEM98 MAGEB2 POLR2F AGPAT1 TMSB4X CYTL1 CNN3 RAB31 MYDGF EFHD2 APMAP FOSB CYCS ADIPOR1 OSTC MYL6B TNNT1
KRT81 SVIP NBDY CNIH1 THY1 GTF3C6 SUN3 TMEM54 LARP6 NDUFB11 CSF3 TKT MGST3 SERPINE2 POLR2I FSTL1 HINT1 RPL14 YWHAB RPS8 PCBD1 FLNA BANF1 CAV1 POLE4
KRT6A MLEC BAG6 CAMK2N1 PXDN ITM2C SHC1 DUS1L FLOT1 PLOD3 PFDN2 GNPDA1 ATP5ME NDUFAB1 CMTM6 CD44 ARF3 SAE1 PTMS PGRMC1 WSB2 GDI1 UQCRHL NT5DC2 TMEM134
IL32 STMP1 LSM5 GLIPR1 DSTN TAX1BP3 VDAC1 KLF2 NDUFC1 HIGD2A TMED2 CCZ1B VPS72 MTHFD2L LDHB HMGA1 CLIC1 PRDX3 EIF3K TPGS2 PRDX4 JTB C1orf122 TRAF7 RPS25
MYL12A ACTG2 PLOD1 ZDHHC2 SDHB ATP5MC2 RAB5C TMEM106C CTSA PAGE2B KDELR1 ATP6AP1 WDR45 MPV17 SELENOF S100A9 EVA1A RPIA RPS19 CKS1B KCNH8 USB1 RPS19BP1 NDUFAF3 PHB2
SLC25A5 CSAG3 NELFCD CALR SLC75A1 GLO1 GTF2A2 TUSC2 PEPD TOMM7 GNB2 TPM4 RBX1 LINC02762 SOD1 FBLN1 COLGALT1 RFLNB PDIA4 AHCYL1 CALU PDCD2 NTAN1 FLOT2 ASPH
AKT1 ERO1A PCLAF REEP5 SEC61B PAPOLA ACADVL SNRPC SNRPD2 SNU13 IER3IP1 IFITM3 ENSA ADAM9 SSR1 DDTL RPL39 GM2A NDUFA3 RPL18A IFI27L2 XRCC6 LMNB2 SF3B6 PSMB3
CIB2 SLC39A1 HDAC1 POLD2 SSR3 TMX2 CA9 FAAP20 MCUR1 ITGA3 KIFC3 ST13 SNF8 CAPZA1 MTHFD1 WDR1 TMEM256 ATP6V0C SLC6A8 RNF11 LAPTM4B TAF6 CD320 HEBP2 ITGB1BP1
SOD2 STK25 IGFBP7 PDZD11 COL4A1 COMMD6 IGFBP6 RPN1 SEC61G COPS7A EDARADD CRTAP DCLK1 TMEM230 SNX3 FIBP RALY RPS27 POMGNT1 CTDNEP1 SPANXA1 VEGFB COPS8 PCLO NAXE
EBNA1BP2 CKLF HPCAL1 RAB1B CETN2 CALB2 MAPKAP1 RPL35A TPM2 PARK7 PI3 COL6A1 BID CNN2 SCARA3 SRPX NDUFB4 KRT86 DCTN3 ANTXR1 EIF2D AOX1 PPIC EMD DEF8
PTPRN MAGEA4 FSCN1 RFTN1 HIKESHI DCTD FGFR4 VAT1 CANX TMCO1 RNF103-CHMP3 SLIRP PARVA MFGE8 TMEM126B UBXN6 APEH ORMDL1 IFITM2 RRAS TMEM14C RCN1 TFE3 MOSPD3 AP3S1
TIMCC ATP6V0E1 PTDSS1 TOMM34 GNG12 PRKCA SKP1 FIBCD1 CD164 TMEM158 TOMM22 ULK3 FURIN ACO2 MFAP2 LAMC2 C8orf33 SSRP1 PEX19 PCNP MT1H CUTA GET3 GABARAPL2 GANAB
POLR2G HNRNPUL1 GLTP ILK LAMP2 ETHE1 MATN3 RUNDC3B ETFA TUSC3 BSG C1QL1 PLP2 CLN6 STUB1 MIF4GD UQCRC1 TAFA5 PPP2R1A CAMK2N2 SNRPF GGH PLAAT1 SEPTIN2 CFH
LYRM4 ITM2B NPPB EEF1A1 PLAUR YWHAE ATP1A4 NAPSA MCRIP1 IER2 DGCR6L POGLUT3 MTCH2 RNPEP BTBD1 PSMD8 STOML2 NME2 HNRNPA2B1 EIF3H RPS6KA6 NDUFA7 FOXM1 ARLN SLC25A37
FKBP3 WDR45B APLP2 NCS1 MMP2 LTBP1 STAC FAM120A MXRA7 CYB5A PTPRF ST6GALNAC6 TSTD1 CIZ1 FUNDC2 GNB1 TMX1 ADAM19 SLC41A3 ACTR1B SRSF9 SPOCD1 RPS6KA4 WWC3 RPS4X
CHRNB1 MMP10 TWSG1 SNRNP200 C18orf32 ULBP2 CRTC3 DUT TMEM14B DAZAP1 TBC1D9B KRT6B POLR2E ARHGDIB ABHD12 ZFP36 XTBD1 LARP1 DNPH1 POLR2C TCP1 NDUFB6 LRP10 KRT14 MRPL11
VAMP7 PYURF NDUFA6 MELTF CKAP4 OLA1 CSKMT SUGCT CNRIP1 ATP6V1E1 PSME1 GABARAP TAPBP GRK6 GRN RAN ICMT LGMN SNRPN SCOC RPL30 AXL ANAPC11 HNRNPC FAM43A
DKK3 MICOS10 MAP1LC3B HAPLN1 WTIP CCT3 TMEM109 PARP1 MYCBP EIF4EBP2 RAI1 TMEM179B COMMD1 MRPL52 TMEM120A ALCAM HSD17B12 MSANTD3 PHF19 UFD1 PNPO UBE2D4 SERPINA1 NSD2 COL6A3
CA2 LSM3 A2M EGR1 PTTG1IP SNX17 MDH1 C6orf15 PSME2 UBE2F PTN COPZ2 ECH1 TMEM123 UPK3BL1 UHMK1 COPRS GCSH RTL8C PDAP1 SH3BGRL SIGMAR1 CD109 JMJD8 NOC2L
FKBP2 CENPN HIBADH PROCR NEK1 ABHD17A CD9 HDLBP GPR137B JSRP1 NPRL3 HEXA PPA1 TAF9B DNAAF5 PKM LEPROT YWHAZ AMFR GRINA ATP5PD NDUFC2-KCTD14 C1GALT1 CDC50A EMP1
PON2 GPN1 DHFR ROMO1 ATP13A2 NPDC1 LAGE3 IGFBP1 DAD1 TRAM1 HDAC3 RNLS PAGE2 MMD SARAF TGOLN2 RPL15 SLC9D1 ATP5MGL VBP1 CCND1 FGF1 MTHFD2 PGM2L1 SZRD1
UBXN11 CHAMP1 CTNNA1 MYADM RPS26 BCAN AK5 RPL29 AIDA SRGN RPS6KB2 UGGT1 CENPS-CORT EIF2AK1 THBS1 ESYT2 CYSTM1 KCNJ3 MEX3D OSBP2 YIPF2 SAMD1 SELENON HAPLN3 EMC3
TRNP1 WBP2 TIMP2 NHP2 SAMD4B DPY19L1 MCUB MPC2 CDH4 CDC37 PRKACB SYCP2 SLC38A1 KHSRP COX5B AGBL5 ENG ERLIN1 BOD1L1 ATP6V1D NDUFA2 COPS6 CTSZ RAI14 LOXL2
EIF5AL1 DNAJC25-GNG10 AKR1A1 SFXN1 BUB1B-PAK6 ENOSF1 GALNS RPL26L1 TUFM IFI6 YKT6 MSN HYOU1 CD55 CISD2 PRNP ARF4 EGFL7 CTNNBIP1 CHLSN NCK2 S100A13 SFXN3 JAM3 VMA21
CRIM1 C11orf91 WDR77 TBCA ERGIC1 CCDC124 NQO1 RAB13

Decreased expression (1863):
POP7, SPPL2A, UBC, TUBB4B, HSPA1A, MRPL14, DNAJB1, NNMT, SMIM12, MAP7D1, OXLD1, BCAR1, PSMG3, ID1, KRT10, DHRS2, APEX2, MEPCE, MYEOV, ATG101, DNAJA1, CSNK1D, REXO2, UBE2C, PAF1,
SAFB, PRCC, MCM3, SS18L2, SCO2, FADD, C19orf81, JPT1, CDCA4, MRPL44, TFIP11, CYBC1, CDCA5, TRIP6, CENPF, KIF2C, SAC3D1, SRSF7, SUV39H1, NFKBIA, PHF23, AURKA, PUF60, MRPL58, CEBPB,
FEN1, SNRNP70, MAGEF1, METRNL, KEAP1, INTS5, MRPS34, PMEPA1, TAF7, TNFRSF1A, TACC3, EDN2, WDR82, CDCA8, CDC20, DDX56, SDHAF1, MRPS17, CCNE1, NXT1, PLK1, POLA2, STX5, WAC, HSPA8,
ZCCHC3, UQCC3, PITPNB, CYREN, CANT1, MRPL34, CCNB1, PHLDA3, MRFAP1, DNAJC9, CKS2, ASB6, PGRMC2, EIF4A3, MFAP1, CDCA3, CDT1, RBM5, DOK1, INTS9, PCBP1, PRPF4, SERTAD3, KAT8, MRPL16,
FJX1, CCDC12, TMEM115, PDXK, RTCB, FTSJ3, THAP11, ZNFX1, FHL2, UBE2J2, AAR2, RRP1B, UBXN1, SMARCB1, HJURP, GRWD1, MRPL36, RNF26, KNOP1, EGLN2, TAF11, CDC42EP4, CSTF1, TRIAP1, MCL1,
SERTAD1, PRAME, RHOG, NSUN5, PARP2, MALSU1, TRIM27, DDIT4, E4F1, HNRNPF, SRSF3, NCBP2AS2, EXOSC4, TWNK, C14orf119, PLEKHG3, CCDC137, CENPO, GPRC5A, GTF3C5, APEX1, SRSF5, POLDIP3, SPSB2, MED6,
PEX14, CDC6, HAUS8, SYF2, PRKRIP1, RNPS1, MRPS2, PLK2, TRA2B, SRP68, CLK3, FRMD8, MKI67, THAP7, ABCF3, COMMD5, SDHAF2, HERPUD1, HBP1, NDUFS2, IP6K1, FARSA, ISG20L2, CCNB2, IRS1,
NOP16, IP6K2, MIEF2, PUS1, CDC34, CHTOP, MID1IP1, JMJD6, GJD3, RPP25L, ZNF574, DAXX, GEMIN7, TOM1, TXNL4B, EMILIN2, PJA1, ARL8A, OGFR, OSER1, HSD17B4, DKC1, SNRPA, IST1, PIP4P1,
CCDC102A, PIGBOS1, PMPCA, C11orf68, NXF1, HDGFL2, EFNA1, RBM14-RBM4, ISCA2, KPNA2, SLBP, MRPL55, RNASE7, PHF5A, CBX4, XPC, NTMT1, ACIN1, MRPS18A, HNRNPD, NME6, TRAF4, NUP62, BIN3, COLEC12,
RANGAP1, SREBF1, ZNF581, SLC38A2, TSEN54, PSMG2, CNOT9, DLGAP5, SOX9, CHMP6, AURKB, TACO1, MELK, SYNPO, HEXIM1, SLC52A2, FBXL15, BMS1, TUBB, TIMM22, ADNP2, RBM12, SFSWAP, TMEM223, SIN3A,
GPN2, DYNC1LI1, SON, DGCR8, STIP1, ILKAP, SPATA2, MRPS18B, GEMIN6, BOK, RAB8A, OVCA2, EXOC3, LUC7L3, ACOT2, KCTD14, TRIB3, ZNF593, RRP36, PROSER2, CASP3, DDB2, SNW1, CSDC2, MAP1S,
PPP1R13L, WBP1L, MUL1, GTF3C4, NOP53, PSMG4, AEN, SAP130, MRPS26, BMP4, DUSP11, SYTL3, GNB1L, KIF23, FASTKD4, CLDN4, POLR1D, TIMM10B, ASB1, SRSF4, AIMP2, RASSF7, EXO5, PDRG1, DUS2,
ZNF579, DYNLL2, HMGB2, TRIM16, CDCA2, ARL4C, RBM8A, APOLD1, PRKD2, KCNN4, POC1A, NTHL1, MRPL41, AKAP8, ARHGEF39, TOMM70, MRPS11, RRM2, CPSF4, DNTTIP1, FZD2, MRPL46, RPL36AL, MRPS23, RSL1D1,
KIF22, CBX2, SURF6, MOGS, TIMM23, DOHH, PIAS4, WDR6, GGA3, ELOF1, MRM2, WDR74, CIAO1, KAT5, MRFAP1L1, NAGK, LUC7L, RNF216, ARFRP1, MOB2, TPGS1, MRPL9, BAG2, C1orf216, RABIF,
PCNA, NUDT2, TPST1, ADRM1, SPATA33, RXRB, XPO1, AMDHD2, RBBP6, CHERP, BBC3, ZMYND19, CALM2, CITED2, FAM32A, SDF2L1, USP22, PACSIN2, TEDC1, OXA1L, DNAJA2, DPF2, DDX24, CCNL2, TP53RK,
VPS25, DTYMK, CDK1, CCNA2, XBP1, UBE2I, NOB1, BYSL, SCAND1, RTF1, KLHL25, MRPL12, TRIP10, GET4, PLCXD1, PTRH2, SRXN1, DERPC, RAB35, SMG9, CCAR2, DNAJC5, LRRC47, TEX10, TUSC1,
AP1G1, CDC42EP3, RIPK1, RPUSD2, AMIGO2, AP5B1, MKS1, MTFP1, FOSL2, MRPL20, AVPI1, CARHSP1, CD2BP2, MAPK1IP1L, TRAPPC3, GEMIN4, ARID1A, RBM42, SACK1D, LLPH, DDX17, NSMCE3, TRIM26, RANBP3, NCAPH,
EZHIP, SMIM29, RAB32, ZNF410, SCHIP1, TTI1, SLC19A1, CSE1L, TRMT2A, TMEM186, TANK, CSTF2T, RBM23, SLC25A19, PQBP1, TJAP1, BRMS1L, KIFC1, RP9, BRF2, CDPF1, CHAC1, PRAG1, EFNA4, PRMT2IP,
WRAP73, PHAX, UBIAD1, PDCD10, MRPL57, RGS3, PPP2R2A, HMGXB4, POM121, SLC25A28, MRPL49, ZMIZ1, ZSCAN29, LENG1, CCNF, N4BP1, YDJC, CCDC9B, ASPHD2, PSRC1, PELO, RAP2B, ARHGEF7, CHMP1B, SAMM50,
SS18, CCS, CHD4, MCRS1, METTL1, AKIRIN1, TNRC6B, SOX4, TMEM37, PIM3, MARCKSL1, FZR1, PNMA1, CENPM, RNF34, RTN4R, ALKBH4, ZFP64, CACFD1, KIF18B, PAFAH1B1, SCYL1, ARFGAP1, ABT1, MSRB1,
SDHA, ADNP, HIF1AN, KRT18, CNOT11, BORCS5, MRPL10, MRPL17, SMAD3, PMM1, ELP3, TPX2, SLC61A1, MDFI, MRPL30, MGME1, ZBTB5, PCGF1, EMC6, TSPYL5, C1orf198, PTGES2, CDK11A, RELA, RPL18,
DDIT3, WDR33, PKMYT1, AP5Z1, PCIF1, NR2F6, WNT6, UBTF, ZNF580, YWHAH, MYC, MAGED4B, RARA, TMEM177, ZNF689, NSUN4, IGF1R, TMEM185B, SNX11, CKAP5, TTC1, ACKR3, PRRC2A, PML, CKAP2L,
SLC2A1, TOE1, LUZP1, HNRNPDL, ORAI1, FOXD1, NAT9, DAPK3, PDGFA, VPS37C, FBXO5, SEMA4C, POLR1E, NCOA5, RBM38, FDFT1, ARID5A, GNL3, TXNDC11, DLGAP4, IER5, DMAP1, LRRC14, PAFAH1B2, VPS33B,
RNF138, TMEM11, TP53BP1, TIMM29, LONP1, DEPP1, MRPL54, CEP89, NASP, GTPBP2, POLR3D, JAGN1, MVK, SRRD, NIT1, TTF2, TUBB2B, TRAIP, SMAD6, NAIF1, RNF4, SEPHS2, TRPC4AP, MED8, CDC25C,
L3MBTL2, INTS11, HERPUD2, ARVCF, MLLT1, MED10, CEBPG, DTX2, SF3A1, FHOD1, RBM48, USP1, SPATS2, RBM4, NCAPD2, SAFB2, RRP12, C6orf136, OSBP, PEX16, CCDC167, TMEM222, HPS4, HYLS1, CSK,
FAAP24, LMCD1, ABCF1, DCTPP1, CCHCR1, PRR5L, BNIP1, CTDSP1, DIDO1, CDC42SE1, SPATC1L, ESPL1, ARHGEF19, CSNK2A2, RETREG3, EID2, TGIF1, GTPBP3, THOP1, DNMBP, TNFRSF12A, GPKOW, HMOX2, RRP7A, TMUB2,
EXOSC7, PNMA6A, TSPAN5, SPECC1L, MAD2L1BP, GSDMD, ZFP36L2, RND3, TOR1AIP2, MCM10, DDX5, TLK2, TRIM47, SIAH2, EIF4E2, UCK2, WHR1, GMNN, NAB2, ZNF239, PPIL2, ORC5, SMTN, ZBED8L, FOXO6,
DCLRE1B, EIF2S1, TINF2, RAB40C, EIF1B, HDDC3, PSMD3, TPRG1L, TENT5B, JMJD4, FOXJ2, HNRNPU, EXOSC2, BLCAP, RUNX1, HOXC11, INTS14, MIMS1, SUPT7L, TSC22D1, WDR3, COMMD3, JADE1, PLCD1, SNX8,
GAR1, SNAPC2, SLC12A7, MED19, SNAP47, THUMPD3, BIK, SLC25A15, BCLAF1, RNF115, TRAPPC4, NFRKB, DAB2, KCTD10, IREB2, BRD8, POLRMT, TIMM9, RNF25, RING1, TBP, PPP2CA, DTNBP1, VTA1, PTCD1,
PRPSAP1, EAPP, HACL2, ZFPL1, CHD8, NLE1, TCF15, TEF, TXLNA, ALDH1B1, RAD51, PRPF6, DCUN1D5, REPS1, DDX23, COA7, PPAN-P2RY11, NAT10, RAB24, CXXC5, PPIF, MAP3K11, CTCF, BAIAP2, PUM2,
IGBP1, ATF7IP, EIF1AD, SNN, MED13, ENKD1, DHODH, DCP1B, PATZ1, UMPS, CWC15, LSM10, KIF11, MRPL15, SRRM5, PHF13, OGDH, MED12, PDLIM4, PIAS1, VPS18, VAPA, CCDC127, NRBF2, PXDC1,
CHAF1A, PINX1, NOL12, CD70, UBALD2, DOLPP1, ZNF691, ZNF7, ZC3H15, GINS2, MAP2K3, ZBTB22, CDKN1B, PPP1R8, RAB7B, BOLA1, MIGA2, ZC3H14, LAMTOR3, SETD2, FAM111A, NOL6, TLE3, MRM3, FAM110A,
NR2C2AP, B9D2, BUB3, NAPRT, IWS1, PABPC1L, GOLGB1, COQ8A, RBM22, ARMC7, TREX1, S100PBP, AMOTL1, SYS1, ETF1, TUBA3C, RNF220, RNF8, XPO6, PNRC2, NR1D1, AXIN1, GLI2, ZBTB45, USP7,
ERAL1, TTC23, CCDC32, CHMP1A, COQ9, MBLAC1, STX4, LIN9, RHOF, ZNF74, TMEM138, DNAJC11, ZNF207, TCEAL8, BUB1B, THOC6, TBC1D22A, CENPA, IBA57, FKBPL, TLE1, PLEKHG2, SPEG, PHLDB1, SOX12,
YTHDF1, DCAF7, NDC80, NUP98, CLUH, RNMT, YEATS2, CLTA, TCF7L1, DAGLB, U2SURP, MAPK7, UBN1, KHK, NECTIN4, AFG3L2, TBCC, LPIN1, TRIM32, TOP3B, INHBA, RNF114, ZNF599, TIAM2, PPP4R3A,
PEX11B, SMCHD1, CSTF3, MRPS25, HDAC5, DSN1, BFAR, PIF1, RSRC2, CDK5RAP1, IKBKG, MSX1, MRGBP, DNAJB12, KNSTRN, EED, TM2D2, SKA1, HMOX1, NLRX1, CSRNP1, WAPL, CXXC1, CHMP7, SPSB3,
QRICH1, ZNF749, SCAF1, PBDC1, SNRPA1, RBM15B, PRKAB1, ASXL1, ERBIN, ARHGEF11, RBM10, SLC1A5, ROGDI, NFKBIE, HDAC7, CREBBP, EEF1E1, TBC1D22B, ZC3H11A, MCM6, ADGRE5, CSRNP2, NDEL1, TSSC4, GSK3B,
PPP1R26, ARL4D, TUFT1, DGKD, MRPS6, PACSIN3, PES1, CCDC71, EEFSEC, SKI, IVNS1ABP, RABGGTB, LDLRAP1, IL18, MRPL40, ZXDB, SART3, YIPF5, SMURF1, ID3, MED22, SQLE, GPAT4, MAPK14, ING1,
SOWAHC, R3HCC1, MTMR14, OPA3, SYVN1, DHX30, CHKA, MSH6, NPIPB5, TMEM60, METTL23, GIGYF1, NPR2, LSM14B, MAVS, MED15, GTF2B, CHST10, MRPS9, WEE1, TBC1D14, GID8, NOC4L, ZNF446, DDX42,
CASTOR1, ACOT1, TRAFD1, MIA3, ARF6, ACSL3, UQCRFS1, ZNF3, ZNF48, OSBPL2, URB2, AK8, PHLDA1, KIAA1671, ATAD5, STK11IP, GATAD2B, MON1B, PHGDH, SIRT7, MED4, CPT2, CDK13, ZNRD2, EGFLAM,
PLEKHF1, ZFYVE27, ATG4B, EHD1, CPTP, MRPL32, SQSTM1, FAM20C, NSFL1C, CARD10, NRF1, MADD, SLC25A25, DNAJC30, RAB1A, TEFM, ATXN7L3B, RNF19B, MAGEA3, FAM53C, HINFP, TTLL4, CEP85, TSC22D4, NDUFS7,
FDXR, IGSF9, NOL11, FAM193B, CUEDC1, METTL4, MIURF, DCTN5, NSDHL, MPST, HSPA14, ARMCX2, TUBB2A, TWIST2, HIRIP3, GIT1, TARBP2, CYTH2, FLYWCH1, SMC4, TERF2, SF3B5, ZNF740, NIFK, BRAT1,
PPY, TIGD5, ALKBH2, UTP3, STK11, VANGL1, HILPDA, GTPBP4, SRSF1, EEPD1, YLPM1, SNAPC4, GOLPH3L, MEN1, BET1, HRCT1, MAP3K4, ANKRD13D, ANKHD1-EIF4EBP3, JARID2, PPME1, TRMT10C, WNT11, MPHOSPH10, RNF31,
ST6GALNAC5, SLC26A6, GPRIN1, TEDC2, RHNO1, KIF2A, ZNF83, SHB, HS6ST1, SLC1A4, EXT1, ZFHX4, NINJ1, SERPINB6, GINS3, MPV17L2, SNUPN, ZNF281, ZNRF1, MSL1, EIF6, RSPRY1, SAP30, SAYSD1, SDR42E1,
KRIT1, EP300, DTD1, POLR2D, ZNF747, SF3B3, SIPA1, GDF15, ERCC6L2, TIMM44, YTHDC1, ELFN1, CTDSP2, FOSL1, FIP1L1, STAM, SF3A2, PSMD7, ING4, MTLN, CCNO, YPEL1, LMNA, WDR46, NOLC1,
ZNF526, POLR2B, UNC50, RRAGA, HEXD, PIMREG, SPSB1, PET117, TRAPPC12, CHSY1, ROCK2, RTKN2, YWHAG, THEM6, OTULIN, RIOX1, FASTKD5, DHX57, PYCR3, CCNJL, PLEKHO2, VPS28, UBE2T, MIER2, ZRANB2,
LTV1, POMT1, EEF1A2, TIPE1, MAGEH1, FUNDC1, PDCL, PHF20, MCAT, NANP, HMGB3, ACOT4, AUTS2, LAMTOR4, PPID, SMURF2, GTF3C2, HOXA11, TOP2A, INKA2, NKTR, NOP2, MYD88, METTL17, KAT6A,
TMEM70, DDX10, STARD8, CDKN2C, RGMB, KLC4, EIF2S2, CENPB, ANKRD54, DDX3X, TNRC18, RNF168, DDX27, RPTOR, RTL10, TTC31, CRK, PHLPP2, PPP1R10, WDR73, ANKRD11, TRIM56, CTU1, DCAF4, GPATCH11,
MOCS3, EME1, NPLOC4, PPM1D, UPP1, PNN, NPPC, ZC3H3, DDX54, ZNF346, SMAD7, TMEM203, DHX37, AFDN, MAPKAPK2, EEF1AKMT4, ZNF529, TEAD4, AP4M1, SMNDC1, SAP30BP, SELENOO, DUS3L, ACTR5, SIRT6,
SLC20A1, COA3, R3HCC1L, SF3B4, RGS19, ZDHHC7, DTX3, TTF1, SUGP2, TELO2, ZSCAN2, TCEAL2, ZER1, ATF4, SPATA2L, INO80, HMGCR, FANCF, SPC25, NUDC, ZW10, MRTFA, RMI2, SNRPB, DCAF16,
AUNIP, LDHA, BRD3, CYTH3, ZBED1, ZNF622, BTF3L4, LRRN1, SOX17, PPP4R1, LRRC42, HMX2, XRCC1, NFIL3, ELOVL6, RRS1, SIK3, COMMD2, GLOD4, UBE2O, RLIM, UBAP2L, TARDBP, DNAJA3, FAM47E-STBD1,
NAT14, NEK2, MIDN, DYRK2, TYW2, EPHB3, ESS2, NLRP2B, CASKIN2, ZNF263, HMCES, PPP1R37, YJU2, ZNF16, WRAP53, MB21D2, WDR59, ARHGEF40, BCL10, KLF6, THAP4, IDI1, MXD3, IRGQ, ELP6,
RRP8, VPS45, ZFAND5, BRD2, DHX38, WTAP, RIPOR2, ATP9B, ULK1, WDR62, TSLIG2, C19orf73, NR2F2, KANSL2, SNX21, BANP, AGO3, STRADA, NCKIPSD, TSKU, LY6K, LIN52, RAMACL, NLRP4, CDC42EP2,
PHRF1, MRPL43, FNBP4, EFNA3, KLHL9, INAFM1, DHX8, PAQR4, SLC39A3, ECI1, MON1A, C2orf42, ZNF787, HSPB8, EIF5, SPOP, CNOT1, EXOSC6, SLC66A1, CCDC97, LDB2, OSGIN1, USP30, VDAC3, ZNF394,
MN1, EXOSC3, PSEN1, MRTO4, PI4KB, MTG1, CLCN7, ACOD1, ASF1B, RMP64, C6orf47, KRT80, ARFGAP2, C4orf46, FOXS1, TCHP, UBOX5, DERL2, WIPF2, LYSMD4, MED20, NDE1, HOXC13, NELFA, CNOT8,
COX19, KIAA1217, NUP153, RMND1, MVD, RPP30, SNRPG, MRPL38, ATP5F1A, SETD1A, CTR9, LOC102724023, NOSIP, SRSF6, NACC2, PDE7A, ETV2, UNC13D, ZNF316, BRICD5, OXSM, EIF4ENIF1, USP42, SFPQ, HUNK,
PDK2, SEC24B, ARMC6, COA4, TICRR, EPOR, GPBP1, SMARCAD1, MAB21L4, ACSF3, SHOC1, OTUD7B, CIC, TUBA4A, LMBR1L, LEMD2, APBA3, ZSCAN32, DENND5A, ASPSCR1, BAK1, ZNF326, GADD45A, EGFL8, WDR26,
USP47, ABTB1, ERCC3, E2F6, UBE2Z, KLHDC8B, IPO13, TBK1, JADE2, URGCP, TMEM121, ERVK3-1, MSTO1, VPS33A, GSK3A, TRMT61A, RBMX2, MBD4, DHX36, SNAPC1, TMEM214, LIN7B, EXOSC10, MCMBP, LRSAM1,
TMEM101, COIL, ANP32A, TMEM53, LDLR, WDR70, DYNLL1, PWP1, PPP1R9B, TNNT2, CDC27, CKAP2, CNPPD1, DDI2, TRADD, CDK2AP2, CTDSPL, RPL10L, IQSEC1, THRAP3, TEX264, TNIP1, SSNA1, GRPEL2, LAMA5,
KBTBD2, ATAD2, MTUS1, EIF2B2, TPRA1, LRRC20, TBC1D10B, PRPF19, TMEM200C, AGFG1, TMEM127, ITPKC, DNAJB5, ZNF331, HSPBP1, BCORL1, ETAA1, MICU1, UIMC1, ARFGAP3, NEDD9, ARRDC3, CCDC107, ING3, RNASE3,
WSB1, ASB8, CC2D1B, RUNX2, SGF29, NSD1, PER1, ZNF251, SETDB1, CSNK1G1, SRSF2, KDM1A, RECQL5, NCOA6, TNS3, ARIH1, CCDC34, ELF2, POGZ, TGFBI, ATN1, CNOT10, KBTBD4, PIGC, BATF3,
CWC25, EID2B, ARHGAP29, PRPF38B, CDIP1, TRO, RHBDD3, ACCS, EIF5B, TOX4, ZNF496, SLC35A4, EPHA2, KTI12, SNIP1, HELZ, TRIM3, HOXC6, RAB34, MTHFR, ANKRD50, FAM50A, EZR, C21orf58, TUT4,
NEURL1B, TRABD, MPLKIP, BUD13, POLR3H, LIAS, CEBPD, MICALL2, SYNRG, CDR2, NRIP1, ZNHIT3, BCL9, CCDC24, CAB39, CEP72, PIKFYVE, KIF20A, ZMAT5, SPAG7, RIN1, PKNOX1, SUN1, NAF1, REXO4,
NAA30, CYB561D2, TTC9C, ZNF768, FBXL18, TMEM79, KAT7, ZNF462, REV1, IMP4, NAA60, ZNF260, RIMS3, ZFYVE1, ZNF623, POLL, MOB3A, C21orf91, ZFYVE19, HEMK2, AHNAK, LMO1, CHCHD4, PISD, SLK,
DAB2IP, HSH2D, PDE4A, MMS19, PDSS1, MED29, CNOT6, UACA, SPDL1, KIF24, KLF10, GMEB2, MAP3K6, SPACA6, TROAP, PITX1, SLC29A2, SPAG5, LBX2, NUSAP1, NINL, USP20, IFFO2, CYTH1, IRF2BP2,
SAV1, SERP1, TBPL1, RNF169, ZFP36L1, MED16, GNG5, ICE1, PHF12, NFYC, THAP8, C1orf50, TADA2B, KCTD2, SLC25A44, PTP4A3, KLHDC2, SIAH1, SLX4, SNX5, AQR, IRF3, PTPN1, RBBP5, SAMD4A,
ANKRD34A, KRT75, SDF2, GDI2, C1orf35, NBPF1, YRDC, SSC4D, RITA1, SIK2, AFTPH, DUSP8, POMGNT2, EDC3, MTMR4, USP35, STARD7, BRIX1, SUPT16H, PFDN1, RAB11FIP5, ATP6V0D1, PDLIM7, GORASP2, JRK,
PYDC1, ZKSCAN1, POGK, RPL7A, CCDC117, MASTL, GPRC5C, MVP, DYNC1I2, RUFY1, RAB3GAP2, LRIG3, ANAPC7, AXIN2, PTCD3, SCAF8, POLR3C, PLEKHG4B, AVL9, UBE2K, ASAP1, FZD1, COX15, SLC35C1, TP53INP1,
ZDHHC5, GRSF1, BHLHE40, HOOK2, ALAS1, VRK3, TICAM1, ZNF384, RPS14, TTLL12, NUFIP2, TAOK1, CBY1, LRRC59, LMNB1, HYAL2, ZRANB1, SALL2, BCL11A, CYP26B1, FLT3LG, TIGD1, LFNG, DLC1, WNT5B,
CBX8, USP13, TCF7L2, NR1H2, CRTC1, SH3BP5, ZSCAN18, MED21, NUDT18, ARL5B, STIL, RNF139, CDK12, CPLANE1, MRPL50, SPHK1, ZBED3, PPIG, LCAT, BTRC, NISCH, CBR1, PDLIM1, ABL2, PUM1,
RNF40, RAB21, RHPN2, PRR14, PGF, CCDC85B, C1orf174, SLC25A38, MTERF1, MOAP1, SWSAP1, LBHD1, RPAP1, SYT17, PRPF3, HERC4, TAF3, BCL3, TMEM41A, SH2B2, RIN2, PSMC2, SOX13, PHLPP1, DCP1A,
ADIPOR2, HSF2, CENPE, SEC22A, CCDC134, TPRN, AAMDC, ASPM, HEXIM2, RTKN, SETD5, IPPK, SRGAP2, C12orf43, C1orf52, PRMT6, TRIP4, CDK5R2, ZBTB42, KSR1, TRIM39, NEU3, CCDC126, ORC4, KDM5A,
THG1L, AURKC, RAPGEF2, IFT140, EIF4E, C8orf58, CREB1, LETM2, AMMECR1L, MTPAP, TOB2, ID2, INSIG2, RIOK1, EPHB6, PANK4, FBXO33, SUPT6H, MRPL18, USP37, KIAA1549, DRC4, VPS37B, PEAK1, RAD51D,
MTFR2, ZNF562, ZC3H18, AP1M1, VIPAS39, LRRC45, CRAMP1, BEX4, ZNF75A, SEMA4B, RESF1, AKAP9, FAM117A, SARS2, TBL3, LCMT1, PDCD11, ZNF549, RCCD1, CUTC, FAM120B, MEAK7, BORCS6, CUL1, PRR36,
MYCBP2, GEMIN5, BCL7B, CNKSR3, WDR89, PARD3, A1BG, TARS2, MAP2K5, RTL6, KIF7, ZC3H13, SND1

Set: AC-47-YZ27_10uM
Dose=10uM, (2~{S})-4-methyl-1-[5-(3-methyl-2~{H}-indazol-5-yl)pyridin-3-yl]oxy-pentan-2-amine, CDC-like kinase-2 inhibitors targeting CLK2 (Novartis, 69918127)
Link: https://pubchem.ncbi.nlm.nih.gov/compound/69918127
